Gene set: FH mutation (unspecified) human GSE2152 sample 1747
Species: Homo sapiens
Database: Enrichr library Gene Perturbations from GEO
Study: GSE2152
Set type: genes differentially expressed after knockdown, knockout, mutation or overexpression of the named gene
Resource: http://www.ncbi.nlm.nih.gov/geo/

Up-regulated or higher (276):
ACTC1, ACTG1, ACTG2, ACTR3, AKR1B1, AKR1B10, AKR1C1, AKR1C2, AKR1C3, ALDH1A2, ALDOA, ANXA2, ANXA5, ANXA6, AOC3, ARPC5, ASPN, ATP5F1A, ATP5MC3, ATP5MF, ATP5PB, ATP6V0D1, BAMBI, BHLHE40, BNIP3,
BTF3, C1orf54, CA12, CAPZA2, CAV1, CCNG1, CCT3, CCT4, CCT7, CD44, CDKN1A, CES1, CHCHD2, CHMP3, CHRDL1, CKB, CLIC1, CLIC4, CLU, COL14A1, COL4A1, COL4A2, COL5A2, COX5B, COX6A1,
COX7A2, COX7A2L, COX7B, CREG1, CRMP1, CTNNAL1, CTNNBL1, CTSB, CYAT1, CYCS, CYP1B1, DCX, DEK, DES, DIPK1A, DLD, DOCK4, DPYSL3, DYNLL1, EEF1G, EFR3A, EIF3D, EIF4A1, EMX2, ENO1,
EPS8, FAM114A1, FGL2, FHOD3, FN1, FTH1, FTH1P5, FTL, G6PD, GAPDH, GBE1, GBP2, GSTM1, GSTM2, GSTM3, HADH, HADHB, HERC5, HINT1, HLA-DPB1, HMGN2, HMGN3, HNRNPA2B1, HSPA5, HSPB7,
ID4, IER3, IER5, IGHG2, IGKC, IGL, IGLC7, IGLL3P, IGLV1-44, ILK, IMPDH2, IRS1, ISOC1, ITGA8, ITPR1, KRT17, LAMC1, LDB2, LDHA, LGALS1, LIMS1, LMCD1, LOC652493, MDH1, MFGE8,
MIF, MIR1244-3, MLLT11, MORF4L1, MSN, MXRA7, MZT2A, NARS1, NDRG1, NDUFB2, NDUFS5, NEFM, NES, NHP2, NOTCH2NLA, NQO1, NUPR1, P4HA1, P4HA2, PABPC1, PABPC3, PABPC4, PACSIN2, PAGE4, PAM,
PARK7, PDIA3, PDLIM3, PFKP, PFN2, PGAM1, PGD, PIR, PKM, PLA2G4C, PLIN2, PLN, PLP1, PLS3, PMPCB, POGLUT2, POLR2G, PPA1, PPIA, PPP1CC, PPP1R3C, PRDX1, PRDX4, PRDX6, PRKACB,
PSAP, PSMA3, PSMA5, PSMB3, PSMB4, PSME1, PTGDS, PTGIS, RAB13, RAB31, RACK1, RAI14, RBBP8, REEP1, RHOA, RHOC, RLIM, RPL11, RPL13, RPL13A, RPL13AP6, RPL15, RPL17, RPL18, RPL18AP3,
RPL22, RPL23, RPL24, RPL26, RPL29, RPL3, RPL36A, RPL36AL, RPL4, RPL5, RPL7A, RPL8, RPLP0, RPLP0P6, RPS12, RPS14, RPS14P3, RPS15, RPS17, RPS19, RPS2, RPS27L, RPS3, RPS3A, RPS5,
RPS8, RPS9, RPSA, RTN1, S100A6, SACS, SDC2, SEC11A, SELENBP1, SFRP4, SLC25A5, SLC38A2, SLC5A3, SNAI2, SNCAIP, SNX3, SOD1, SOD3, STAC, TALDO1, TAX1BP3, TFRC, THBS2, TIMP1, TKT,
TMA7, TMEM126B, TNC, TNFRSF21, TOMM6, TPI1, TRIM16, TRMT5, TUBA3C, TUBA3D, TUBA4A, TUBB, TUBB6, TXNRD1, TYMS, UBB, UQCR10, UQCRB, UQCRH, UQCRQ, VAPA, VDAC2, WDR1, WT1, YARS1,
ZFPM2

Down-regulated or lower (324):
A2M, ABL1, ACKR1, ACTN1, ACTN4, ADAMTS1, ADAMTS5, ADGRE5, AEBP1, AHNAK, AHNAK2, AMIGO2, ANXA1, AOPEP, AP1S2, APOD, ARHGAP1, ARHGEF18, ARID5B, ATP6AP2, B2M, BCHE, BEX3, BEX4, BGN,
BIRC2, BNC2, BTBD3, BTG1, C1R, C7, CALM2, CALM3, CCL14, CCN1, CCN2, CCND2, CCNI, CD248, CD74, CD9, CD99, CDC42, CDC42EP3, CDK2AP1, CDO1, CEBPD, CFL1, CIRBP, CNN1,
COL1A1, COL1A2, COL5A1, COL6A2, COL6A3, COLEC12, CPA3, CRABP2, CRISPLD2, CSGALNACT1, CSRP1, CST3, CTBP2, CTDSP1, CTNNB1, CTSF, CTSK, CXCL12, CXCL14, CYB5R3, DAZAP2, DCN, DDX39B, DDX5, DLK1,
DNAJC15, DPP6, DUSP1, ECHDC2, EEF1A1, EHD2, EIF1, EMILIN1, ENPP2, EPHX1, ERH, FABP5, FAM13B, FAP, FAU, FBLN1, FBLN5, FBXW12, FCGRT, FHL2, FILIP1L, FLNA, FMOD, FOXO1, FXYD1,
FXYD6, GAS1, GJA1, GLO1, GPNMB, GREM1, H1-0, H3P6, HAND2-AS1, HAUS2, HBA1, HBB, HCFC1R1, HERC2P9, HLA-A, HLA-B, HLA-C, HLA-DPA1, HLA-DRA, HLA-F, HMGA2, HMGB1, HMGN1, HSD17B12, HSD17B6,
HSPB6, HSPB8, HSPG2, HTR2B, HTRA1, HUWE1, IARS1, IER2, IFITM1, IFITM2, IFITM3, IGF1, IGF2, IGFBP3, IGFBP5, IGFBP7, IRF2BP1, IRS2, ISCU, ITM2A, ITM2B, JAM3, JUND, KCNMA1, KCNMB1,
KCTD12, KIAA0894, LAPTM4A, LEFTY2, LGALS3BP, LIMS2, LMO3, LOC399491, LPP, LTBP2, LTBP3, MAGED1, MDK, MEIS1, MEST, MFAP5, MGP, MITF, MORF4, MORF4L2, MPRIP, MRC2, MSL1, MSRB2, MXRA5,
MXRA8, MYH10, MYL9, MYLIP, NBL1, NFKBIA, NISCH, NOP53, NPC2, NPIPA1, NPIPB5, NR2F2, ODC1, OLFML2A, OLFML3, OPHN1, P3H2, PBX1, PCBP1, PCDHGB3, PCOLCE, PCP4, PDE4C, PEBP1, PEG3,
PID1, PKD1P1, PLBD1, PLEKHA5, PLPP1, PLPP3, PMP22, POSTN, PPDPF, PPIB, PRELP, PRL, PRPS2, PRR11, PTMA, PTTG1IP, RAMP1, RARRES2, RASSF2, RBMS1, REV3L, RFTN1, RGL1, RGS2, RHOB,
RNASE1, RNASET2, RNF187, RPL12, RPL19, RPL21, RPL23A, RPL27, RPL27A, RPL30, RPL32, RPL36, RPL37, RPL37A, RPL39, RPL41, RPL9, RPLP1, RPLP2, RPS11, RPS15A, RPS16, RPS18, RPS20, RPS24,
RPS26, RPS27, RPS28, RPS29, RPS4X, RTL8C, S100A4, SASH1, SAT1, SCRN1, SEC61B, SELENOP, SELENOW, SERINC1, SERPINF1, SERPING1, SETD5, SFRP1, SLC35E2B, SLIT2, SMS, SOCS2, SPARCL1, SPCS3, SPOCK1,
SPON2, SPRY1, SRP9, STOM, SYT1, TAF10, TAGLN, TBL1X, TCEAL1, TCEAL4, TCEAL9, TCF4, TENT5A, TGFB1I1, TGFBI, TGM2, THBS4, THY1, TIMP3, TJP1, TMEM123, TMEM158, TMEM204, TMT1A, TNS1,
TNXA, TOMM7, TPM1, TPSAB1, TPSB2, TPT1, TSC22D3, TSPYL2, TUBA1A, TXNIP, UBA1, UBA52, UBC, USP11, VIM, VPS28, WDR82, WFDC1, ZCCHC24, ZDHHC14, ZMPSTE24, ZNF160, ZNF185, ZNF721
